Organism: Homo sapiens
Source: Enrichr library Kinase Perturbations from GEO
Set type: genes differentially expressed after knockdown, knockout, mutation or overexpression of the named gene
Resource: http://www.ncbi.nlm.nih.gov/geo/

Up-regulated or higher (300):
ABL2, ABT1, ACAA1, ADPRM, ALAS1, ALDH3A2, ANKRD17, AP2B1, AP5Z1, API5, ARL8B, ARMCX1, ARMCX3, ARMH3, ATP6V0B, ATP6V0D1, ATP6V0E1, BAD, BAIAP2-DT, BAK1, BCAP31, BLMH, BLOC1S2, BOLA2, BRF2,
BSN-DT, C1orf216, CC2D1A, CCNL1, CD247, CDC42, CDC42BPB, CDK13, CDS2, CELF6, CES3, CHMP2B, CLP1, COA1, COX7A1, CROCCP2, CSNK1E, CWC15, CYB561D1, CYB561D2, DAP3, DCAF4, DDIT3, DDOST, DDX18,
DEGS1, DHDDS, DLGAP4, DNAJA1, DNM3, DRG1, ECM1, EDC3, EEF1AKMT3, EEF1G, EIF1, EIF3B, EIF3I, EMC3, EMC4, EPHX1, ERP44, F2R, FAM174A, FAM182A, FCER1G, FHIP2B, FLCN, FLJ21369, FNIP1,
FOLH1, FYRD1, GAPDH, GCLM, GDE1, GHITM, GK3, GLA, GOT1, GRB2, GRWD1, GSR, H2AC6, HAPSTR1, HAX1, HCCS, HEATR5A, HIBCH, HLA-E, HMOX1, HOXD4, HPYR1, HSPA8, HUS1, HUWE1,
HYI-AS1, HYMAI, IFT20, ILRUN, ING4, IPMK, KIAA0232, KIAA0930, KLHL28, LACTB, LAMP2, LAPTM4A, LINC00323, LINC01002, LOC100130705, LOC100507389, LOC101927151, LOC101927787, LPXN, LRPAP1, LYPLA2P1, LYRM1, MADCAM1, MAP3K13, MAPKAPK5-AS1,
MED15, MESP1, MIA2, MIMS1, MLLT11, MOB4, MORF4L1, MRPL1, MRPL21, MRPL30, MRPS22, MRPS30, MRPS9, MTDH, NACA, NAIF1, NCEH1, NCOA4, NECTIN1, NEDD9, NIPA2, NMT1, NORAD, NPHP3, NPR2,
NPTN, NRG2, NRIP3, NSA2, NSFL1C, NSMCE2, NUDT9, NUP160, OTP, PAIP2, PANX2, PCYT1A, PEDS1, PFDN5, PHC3, PIGY, PILRB, PNPLA8, POLR2C, POLR2J4, POU6F2-AS2, PRKAB1, PRNP, PSD4, PSMA1,
PSMA4, PSMA5, PSMB2, PSMB3, PSMB4, PSMD1, PSMD11, PSMD14, PSMD2, PSMD3, PSMD7, PTDSS1, PURB, QDPR, QNG1, RAB5A, RAB5IF, RAD21-AS1, RAD23A, RAD23B, RBM28, RCE1, REXO2, RNF130, RNF6,
RPL11, RPL17, RPL19, RPL24, RPL26, RPL27, RPL31, RPL9, RPN1, RPS19BP1, RPUSD2, RRAGC, RRP36, RUBCN, SART3, SCYL3, SDF4, SEC22B, SELENOK, SEMA4B, SERPINB8, SFTPA2, SGTB, SHLD1, SIK1,
SLC31A1, SLC41A1, SLC9A8, SMG8, SNRPA1, SON, SPATA2L, SPPL2A, SRPK1, STARD7, SULT1A1, SYT11, TBC1D17, TDP2, TDRD7, TEX19, TGOLN2, THG1L, THUMPD1, TIMM10B, TIPRL, TJAP1, TM9SF4, TMBIM6, TMCO1,
TMEM115, TMEM167B, TMEM208, TMEM88, TOB1, TOMM20, TPD52L2, TRMT10C, TTI2, TYW2, UBB, UBBP2, UBC, UBE2A, UBE2H, UBE2L3, UBE2Q1, UBN2, UFD1, UNC45A, URGCP, USP14, USP19, USP32, UTP3,
VMA12, VPS35, VRK3, WDR19, WDR7, XKR8, XPOT, YARS2, ZBTB6, ZHX2, ZKSCAN4, ZKSCAN8, ZMPSTE24, ZNF277, ZNF322P1, ZNF346, ZNF394, ZNF490, ZNF526, ZNF622, ZNF767P, ZNF852, ZNHIT3, ZPR1, ZRSR2

Down-regulated or lower (300):
ABCA3, ACTG1, ACTL6A, ADCY3, ADCY4, AFAP1-AS1, ANKRD35, ARHGAP35, ARHGEF7-AS2, ARL5A, ART3, ASTN2, ATP13A5, ATP4A, B3GALNT1, BANF1, BOP1, BRD7P3, BTBD1, BTBD3, C11ORF48, C16orf86, C18orf54, C19orf48P, C1QBP,
C20orf203, CA14, CABIN1, CABP5, CACNB1, CALM3, CAMK2N2, CARMIL3, CASP2, CCDC28B, CCNI, CDC42SE1, CDIN1, CEP120, CEP131, CEP68, CHD1L, CHD4, CKAP4, CKAP5, CLTCL1, CMIP, CNTFR, CNTROB, CRACD,
CTBP1, CTCF, CTDSP2, CTNND1, CXCL16, CXorf51A, DBN1, DCN, DCTPP1, DIRAS1, DISP3, DKC1, DLGAP4-AS1, DNAJC14, DROSHA, DUS1L, DUSP28, E2F2, EBP, EIF5A, ENAH, ENOPH1, ERMARD, ETFBKMT, EXOSC5,
FAABTP, FAM186A, FAM66C, FBF1, FMNL3, FUS, GEMIN4, GLDC, GPAM, GPC4, GPR174, GPX4, GSTCD, HACL2, HCRTR1, HDGFL3, HEATR3, HGH1, HMG20A, HNRNPK, HNRNPL, HRAS, HTATSF1, IFT25, INHBC,
INO80E, INSL3, IPO5, ITGA2, IVNS1ABP, JADE1, KBTBD11, KCNIP4, KIAA0894, KIF3C, KLHDC3, KLHL4, KRTAP4-2, LBR, LENG9, LIMCH1, LINC00294, LINC00605, LINC00659, LINC01093, LINC01545, LINC01963, LNPEP, LOC100420758, LOC115110,
LOC200609, LOC283112, LOC285178, LOC286059, LOC729970, LPCAT1, LRRC15, LSM11, LYNX1, LYPLA1, LZIC, LZTS3, MAFG-AS1, MAGT1, MANF, MAP10, MAP3K20, MARCHF4, MAZ, MCMBP, MDH1, ME2, MED12L, MED14, METAP1,
MIS12, MT1M, MTA2, MTMR4, NAB1, NAP1L1, NBL1, NCBP1, NCOA5, NDE1, NDUFC1, NIN, NNT, NR2C2AP, NSMCE4A, NUDCD1, PA2G4, PABIR3, PAIP1, PANK1, PBRM1, PDHA1, PEA15, PGAM1, PHACTR4,
PHF6, PIAS1, PJA1, PLCG1, PLEKHN1, POGLUT1, POLR2D, PPA1, PPIG, PPM1G, PRDM5, PROM2, PRPSAP2, PRR7-AS1, PRRC2A, PTAR1, PTPRD-AS1, PUS7L, QTGAL, RAB11A, RAB8A, RAD1, RAD21, RAN, RASA1,
RBM15B, REEP3, RGS19, RIPK3, RPL23A, RPL8, RPS10, RPS7, RPS8, RPSA, RSAD2, RTP5, RYK, SALL1, SAMD1, SCAMP4, SCARB2, SEMA4C, SEPHS1, SEPTIN2, SEPTIN3, SERBP1, SET, SFR1, SFXN2,
SHLD2, SHROOM1, SIRAL1, SLC25A16, SLC25A3, SLC25A39, SLC4A8, SLC5A6, SLF2, SMCHD1, SNRNP40, SORT1, SOX9-AS1, SPAG4, SRCIN1, SRD5A1, SRM, SRSF1, SRSF7, SRSF9, STK25, STX10, SUV39H1, SV2B, SYNE2,
SYNPR-AS1, TARDBP, TBC1D24, TCFL5, TCOF1, TCTN1, TERF1, TIMD4, TIMM8A, TIPARP-AS1, TMEM151B, TMEM168, TMEM198, TMEM201, TMEM44, TMEM61, TPR, TRAF3IP2, TRAPPC11, TRERF1, TRMT11, TSPYL5, TUBA1A, TUBB3, UBE2N,
ULK2, UMPS, UNG, USP13, USP22, USP30-AS1, VANGL2, WDR27, WDR35, WDR70, WSB2, YBX1, ZBED5, ZBTB47, ZBTB9, ZDHHC8BP, ZFP30, ZNF180, ZNF232, ZNF347, ZNF678, ZNF713, ZNRF2, ZSCAN31, ZYG11A

Gene list: MELK_druginhibition_186_GSE50227
Study: GSE50227
